rosiglitazone rattus norvegicus gpl1355 gds3396 chdir
Rattus norvegicus, Enrichr library Drug Perturbations from GEO 2014

Study: GDS3396
Set type: genes differentially expressed after treatment with a drug or compound
Resource: http://www.ncbi.nlm.nih.gov/geo/

Up-regulated or higher (65):
Ctsl, AI058895, Rpl37a-ps12, Dao, Pdia3, Eif1, Gba3, Aadat, Ctsb, Fth1, Slc17a3, Nit1, Akr1a1, Apmap, Akr1c3l1, Rimbp2, Cltrn, Hsp90aa1, Acy1, Pth1r, AA818718, Ubl3, Dab2, AI180253, Cndp2,
Clic4, Gatm, Bsg, Nat8b, Atp5mg, Haao, Nid1, Mgll, Slc34a1, Sord, Cst3, 1375707_AT, AA892765, Comt, AI072042, Hba-a2, AI008646, Napsa, AA945604, Dhrs7, Ctsa, Gpx3, Prom1, Idh1,
Plau, Odc1, Ccni, Pah, LOC100361467, Ccng1, Nme2, Pgrmc1, Pgpep1, Tsc22d1, Gabarapl1, Lactb2, Cotl1, Sod1, 1372715_AT, Grina

Down-regulated or lower (102):
Klk1c10, Rpl26, Slco1a8, BI291849, Slco1a1, Ccnd1, Ucp1, Nudt4, Crim1, Id2, Cycs, Ppic, Actg1, Ncoa4, Cox5a, Sgk1, Kap, Ndufa3, Fmo3, Mep1a, Slc22a19, Retsat, Id4, Scd, Fabp5,
BI282029, BI279821, Calb1, Pck1, Acsm3, BI282114, Slc22a2, mt-Nd1, Muc1, Lpl, Atp1a1, Rgn, Gnpnat1, Osbpl8, Myh10, BM384301, LOC103690178, Tff3, Ca2, Slc6a6, Slc15a2, Fhl1, AW532939, Slc7a13, Gcdh,
Slc25a5, Sostdc1, Defb1, Atp1b1, Scn1b, Klk1, Cryab, Akr1b1, Slc3a1, Cdkn1c, Cd36, AI710284, Gstp1, Hbbl1, Ca3, Igfbp5, Cdc50a, Hbb-bt, BG380454, Ahcy, Slc4a11, Mat2a, Slc13a3, AI030545,
Atp6v1g3, Ctnnb1, Aldh6a1, Rpl23a, Acsl1, Mrps6, Cyp2e1, Cidea, AI233253, G6pc1, BI275261, AI175779, Prdx5, Ldhb, Slco1a6, Pigr, Rpl5, Hmgb1-ps33, Cyp4a3, Aldh1a1, Rpl10, AW525196, Matn1, 1374531_AT, Igfbp7,
Gapdh, Bcl6, Glul
